Genes Up-Regulated In HD Grade 3 Markers In Human Frontal Lobe BA4 (HG-U133B) GSE3790
Homo sapiens, Enrichr library HDSigDB Human 2021

Study: GSE3790
Set type: gene signatures collected for Huntington's disease research
Resource: https://www.hdinhd.org/

Genes (158):
ABI3BP, ACSL5, ADCYAP1R1, AHCTF1, AK4, AK4P3, ANAPC4, ANGPTL4, ANKRD22, ANKS1B, AP4S1, ARX, BANP, BCR, BRD4, BRWD1, CA13, CABLES1, CACHD1, CALHM6, CCDC88C, CDIP1, CEP70, CFAP91, CP,
CPNE8, CRB1, CREBRF, CRISPLD1, CTU2, DDIT4L, DDX21, DISP2, DNAH1, DNAJC1, DOCK7, DTX3L, EIF1AD, EMP2, EYA3, F11R, FAM110C, FAM117B, FAM20C, FARP1, FER, FIGN, FNDC3B, FOSL2, GABRG1,
GALNT16, GATAD2B, GLIS2, GNA14, HEPACAM, HNRNPU, HS3ST3B1, IFFO2, IGDCC4, IKZF1, INTS10, INTS6L, IP6K2, IRF2BPL, ITPRIPL2, JMY, KAT6A, KBTBD12, KHDRBS3, KLHL15, KMT2A, L3MBTL3, LANCL3, LRRC3B, LUC7L,
MACO1, MASP1, MED26, MFHAS1, MIDEAS, MIDN, MS4A6A, MS4A6E, NADK2, NFATC2, NGB, NHS, NKAIN4, NOP58, NR2F2, OTULIN, PBDC1, PCDH18, PHPT1, PIK3AP1, PIRT, PPARA, PPM1A, PPP1R18, PRDM16,
PRDM16-DT, PRKG1, PTPN21, RAB12, RASD1, RBM17, RDH10, RELL1, RNF135, RNF144B, RPL18, RPL22L1, RSF1, RUNX2, S1PR3, SCARA3, SERBP1, SFMBT2, SLC14A1, SLC26A2, SLC44A3, SLITRK4, SMAD1, SMAD4, SMAD5,
SOCS3, SP4, SSU72, ST8SIA4, STEAP4, STK35, TGFB2, TGFBR1, TIAM2, TMED10, TMEM164, TMEM170A, TMEM200C, TRIM47, TSHZ2, TTC39C, TUSC1, UBAC2, UBQLN4, USP37, VASN, VIRMA, YAP1, ZBTB10, ZBTB33,
ZBTB4, ZC3H6, ZDHHC22, ZNF148, ZNF322, ZNF420, ZNF436, ZNF507
